Set: MELAS - Mitochondrial myopathy, encephalopathy, lactic acidosis and stroke-like episodes C0162671 human GSE1462 sample 102
Species: Homo sapiens
Database: Enrichr library Disease Perturbations from GEO
Study: GSE1462
Set type: genes differentially expressed in disease samples or models against controls
Resource: http://www.ncbi.nlm.nih.gov/geo/

Up-regulated or higher (431):
COX5A, PSMD1, VWF, RTN3, PMPCB, PSMD4, ATP6V0D1, CUEDC2, ARMCX1, MYOZ2, ALDH2, OAZ1, MRPS22, RPS18, CFL1, FBN1, GSTO1, IFITM2, GYS1, STX8, SPARCL1, HSPD1, CRYM, RPL11, CKM,
ACTC1, HMGN2, SSR4, HADHB, POLR2L, MYBPC1, ODC1, NDUFAB1, ISCU, PEBP1, XPO1, RPL37, MORF4L1, PPP2R3A, RYR1, GHR, H3-3B, ECH1, SYNPO2L, EPHX1, CDKN1B, MICU2, RPS5, BZW2, HSPA2,
ANP32B, PSMD8, CXCL14, NDUFA13, LTBP2, TAF10, EEF1A1P9, SYNE2, HINT1, AURKAIP1, MYH2, ATP5MC2, ASS1, ADI1, HCFC1R1, MT2A, RPL5, PDE4DIP, RETSAT, GSTM2, ATIC, CA3, TUFM, ACSL1, NCOA4,
PSMB3, PSAP, RPS14P3, PRDX1, ACOT2, ACTN2, CAV1, ATP6V0C, MYO18A, FTL, NOSIP, PTPRO, NIBAN1, UCP2, IGF2, NDUFS8, SRP14, MORF4L2, DLD, CAPNS1, LRRC47, APOD, HSPB7, PFN2, S100A1,
HNRNPA2B1, SDHAP1, RPL3, NARS1, IPO13, HOXC10, NUCLEOLIN, TNXA, UQCRC2, TBCA, TMEM258, PYGM, CNBP, CASQ2, GPX3, CEBPB, CRYAB, S100A6, RPS8, GPI, PPA1, TRDN, PDLIM1, PLS3, MKNK2,
MSRB1, CD36, CDIPT, ATP5F1E, B2M, BAG3, KLHL41, HLA-DRB5, GNG5, PARK7, PABPC4, TUBB, CUTA, TMT1A, CFD, BHLHE41, ETFB, EIF3CL, YBX3, ANKRD2, VAPA, CSTB, UBA1, HLA-C, SLC25A6,
HIGD1A, H1-0, CIRBP, OPHN1, MYH1, TMSB4X, CHKB-CPT1B, PFKM, PSMD2, PPP2CA, JUND, ITM2B, NDUFA3, RRAD, TPM2, SGCG, DPYSL2, HSPB8, NAA50, HBG2, NXN, IER5, LOC728825, MXRA8, RPL28,
IFITM3, TSPYL1, MRPL24, MACROD1, PSME2, COX7A2, BNIP3, NFE2L1, KBTBD2, SERF2, ACTB, EEF1A1, UBE2G1, MYL1, GABARAP, NEB, NPM1, EIF3F, POLR2B, STBD1, UBE2D1, PABPC1, RPL13, PHYH, BAG6,
SRP9, ACTG1, NDUFS2, NACA4P, EEF2, DDIT4, IL32, S100A10, CD74, FOXO3, CACNA1S, ARL2, HADHA, HRC, FXR1, RNF187, RPS26, MLYCD, DNAJC15, MRPS18B, THBS4, CD81, RBMX, RACK1, SLC25A5,
RPS19, MYL12B, PADI2, COX6A2, HDGF, CAVIN1, ZBTB16, PTOV1, TCAP, DCXR, PTMA, AKR7A2, RPL35A, RPS27L, ECI2, RETREG1, SH3BGR, CSRP3, PDZRN3, LAP3, TMA7, FABP3, ALDH9A1, LGALS1, SARS1,
USP47, ZP3, KLF2, COX7A2L, RBFOX1, TTN, PFN1, COL6A3, VDAC3, RPS4X, SURF1, PAM, HLA-DRB1, SUMO2, HLA-E, BTF3, HLA-A, HSPA1A, HDHD5, MIF, NME1-NME2, EIF4H, SNRPD2, RETREG3, NUDT4,
GPNMB, S100A4, UGP2, GOT1, TGFBI, NUCKS1, SELENOP, TSC22D1, PSMC1, PACSIN3, PRKCQ, RYR3, TAF15, UQCRC1, ATP5ME, CLUH, CILP, LDHB, RLIM, ATP5PD, EEF1D, RPLP2, RPL36AL, NDUFA8, GSN,
CDC34, NMRK2, DCN, NES, ERH, CREG1, NDUFS1, SYNGR2, LOC653513, UBE2E1, GNAS, RPL36A, CKMT2, MYL2, PSMB7, TUBA4A, C3, DDAH1, RPL36, NSA2, ETFA, RPL39, DLST, LAPTM4A, EIF4A2,
PSMA1, TPD52L1, CRAT, MYOZ1, MLLT11, EIF3L, TOB1, FLNC, ATP5F1D, HSPA9, LRRC2, ZNF106, ATP5PB, NDUFS5, AGL, RPS27, NDUFA10, RPL26, PREB, EIF3G, HNRNPK, TSPAN8, ATP5IF1, MAOB, APH1A,
SGCA, TRIB1, NACA, RPLP1, MYOM2, SKP1, HSP90AA1, COL6A2, GBP2, ATP5F1C, PALMD, MFN2, VIM, TCEAL4, DENR, GYG1, MEF2C, VDAC2, CD63, EDF1, TNNT3, ACTR10, HNRNPA1P10, FH, RPS25,
HIF1A, TMSB10, ARL6IP5, COA3, TACC2, SIRT2, PCBP1, GSTM1, SERPINF1, ACAT1, TPI1, ISOC2, HLA-G, LGALS3, TRMT5, DUSP1, HADH, SESN1, ATP2A1, RPL29, GLUL, DYNC1H1, HSPA8, HLA-B, TMEM70,
A2M, RPS6, GTF2IP1, POLR2I, TPPP3, CYB5R1, ATP5F1A, RPL18AP3, RTN4, RTL8C, ZFAND5, MYOM1, ANXA6, RFTN1, IFI27, RPS16, MYL12A, IGFBP7, DNAJB6, IFITM1, HSD17B10, CST3, SVIL, EIF3B, ACADVL,
CAND2, ELOB, ATP1A2, OLA1, PINK1, NR1D1

Down-regulated or lower (169):
ACTA1, ACTN3, AK1, AKR1B1, AKR1C1, AKR1C2, ALDOA, APIP, APOBEC2, APOO, ATF4, ATP5MG, ATP5MJ, ATP5PF, ATP5PO, BTBD1, CALM2, CASQ1, CCDC69, CCNG1, CCT4, CHCHD2, CHMP1B, COQ8A, COX5B,
COX6B1, COX6C, COX7A1, COX7B, COX8A, COXFA4, CSDE1, CYC1, CYCS, DBI, DEPTOR, DES, DUSP13B, DUSP26, EEF1G, EIF1, EIF3K, ENO3, FAU, FDFT1, FEZ2, FHL1, FHL2, FTH1, FTH1P5,
G0S2, GAPDH, GLRX5, GOT2, GPD1, GSTM3, GTF3A, HBA1, HBB, HEBP2, HK1, HMGB1, HMGN3, IDI1, IGFBP6, ITGAE, JTB, MAOA, MAPK6, MB, MGST3, MLF1, MMADHC, MRPL33, MT1E,
MT1H, MT1X, MYH6, MYH7, MYL10, MYL6B, MYOT, NDRG2, NDUFB1, NDUFB2, NDUFB3, NDUFB4, NDUFC1, NDUFC2, NDUFS7, OR7E47P, PCNT, PDLIM3, PFDN5, PGAM2, PGM1, PKIA, PLAAT3, PMP22, POLR1D,
POPDC3, PPP1CC, PPP1R3C, PSMA7, PSMD7, PTPN3, RAB5IF, RAD23A, RCAN2, RND3, RNF10, RPL12, RPL13A, RPL13AP6, RPL21, RPL23A, RPL24, RPL27, RPL32, RPL34, RPL35, RPL4, RPL41, RPL6, RPL7A,
RPL8, RPLP0, RPLP0P6, RPS12, RPS13, RPS15, RPS15A, RPS17, RPS2, RPS20, RPS21, RPS28, RPS29, RPS3, RPSA, SELENOW, SETD3, SGK1, SLC19A2, SLC25A12, SLC25A3, SLIRP, SMPDL3A, SNRNP25, SNURF,
STARD7, TFRC, TMED10, TMEM126B, TNNC1, TNNC2, TOMM7, TPM3, TSG101, TXNIP, UBAC1, UBC, UQCR10, UQCRB, UQCRFS1, UQCRQ, VBP1, VDAC1, WBP1L
